Set: A549 UNC0379 10UM 24H
Species: Homo sapiens
Database: Enrichr library Sciplex Drug Perturbation Signatures 2025
Set type: genes differentially expressed after treatment with a drug or compound
Resource: https://jaspar.elixir.no/

Up-regulated or higher (500):
ABCF2, ACACA, ACADVL, ACBD3, ACSL3, ACSL4, ACSS2, ACTN4, ACTR1A, ADAM17, ADAM23, ADM, AFF4, AHCYL1, AHNAK, AHNAK2, AKAP12, AKR1A1, AKR1B1, AKR1B10, AKR1C1, ALCAM, ALDH1A1, ALDH3A1, AMBRA1,
AMIGO2, ANKRD50, ANXA11, ANXA2, ANXA4, AP1M2, AP2M1, AP3B1, APP, ARFGEF3, ARHGAP5, ATOX1, ATP1B1, ATP5F1E, ATP5MC1, ATP5MC2, ATP6AP1, ATP6AP2, ATP6V0D1, ATP6V0E1, ATP6V1C1, ATRX, BAX, BCL6, BHLHE40,
BLCAP, BLTP1, BMPR2, BNIP3L, BRCC3, BRD3, BRI3BP, BRK1, BSG, BTG1, BTN3A3, BUD31, BZW1, C1D, CA12, CALD1, CALR, CAMK2N1, CANX, CAPN1, CAPN2, CASK, CASKIN1, CAV1, CAV2,
CAVIN1, CBL, CCDC125, CCND3, CD59, CD63, CD70, CDC50A, CDK6, CDPF1, CEBPZOS, CEP350, CERS2, CHD3, CHD8, CIC, CLCN5, CLCN7, CLDN1, CLIC1, CLSTN1, CLTA, CLTC, CLU, CMTM6,
CNNM1, COA7, COASY, COMT, COPE, COPZ1, CORO1B, COX20, COX6B1, CPEB2, CPEB4, CPLANE1, CRYZ, CTCF, CTSA, CTSD, CTSL, CUL4B, CXXC1, CYB5B, CYBC1, CYP4F11, DBI, DDIT4, DDX5,
DGUOK, DHCR24, DHCR7, DNAH14, DPEP3, DPYSL2, DSCAML1, DST, DSTN, EEA1, EEF1A1, EEF1B2, EEF2, EEIG1, EFCAB14, EGFL7, EHD2, EID1, EIF2AK4, EIF3K, EIF4G1, EIF4G2, EIF4G3, ELF3, ELOA,
ELOVL5, ELOVL6, ENO1, EPB41, EPDR1, EPHX1, EPS8L2, ERC2, ERH, ETFB, ETV4, EXOC7, EYA4, FAM234A, FAM50A, FASN, FAT1, FBN2, FDFT1, FDPS, FDXR, FKBP1A, FKBP2, FLII, FLNA,
FTH1, FTL, FYRD1, GALM, GALNT1, GANAB, GAPDH, GDE1, GDF15, GGA2, GHDC, GHITM, GLS2, GLUL, GNS, GPC1, GPX2, GRINA, GRN, GSTP1, GTF2F1, HADHA, HCFC1R1, HDLBP, HEATR5A,
HERPUD2, HEXA, HFE, HIF1A, HINT1, HLA-E, HMGCR, HMGCS1, HSD17B10, HSD17B12, HSD17B14, HSP90AA1, HSPA4, HSPA8, HSPB1, HSPD1, HSPH1, IDI1, IGF2R, IKBIP, IL17RA, INHBB, INSIG1, IPO7, ITGA2,
ITGAV, ITM2B, ITM2C, JTB, JUND, JUP, KDM4B, KDSR, KIAA0319L, KMT5B, KPNA6, KTN1, LAMP1, LAMTOR1, LAMTOR4, LARS2, LASP1, LDLR, LMBR1, LOC112694756, LOXL2, LPIN1, LRIG3, LRP10, LRP12,
LRPPRC, LRSAM1, LUZP1, MACF1, MAP1B, MAP2K2, MAPRE2, MBNL1, MDM2, MGLL, MKLN1, MLEC, MLXIP, MMAB, MMP7, MOB1A, MORC3, MRM2, MSI2, MSMO1, MTHFD1L, MTHFR, MUSK, MVD, MVP,
MYL6, MYO5A, NARS1, NBEAL1, NBR1, NEB, NFE2L1, NFE2L2, NINJ1, NIPSNAP1, NOSIP, NPC1, NPEPPS, NPTN, NQO1, NRG1, NTN4, NUAK1, NUPR1, OCIAD1, ORAI2, OSTM1, PABPC1, PAPPA, PCDHB16,
PCNX1, PCNX4, PCYOX1, PDCD7, PDXK, PERP, PGRMC2, PHF3, PHLDA3, PI4KB, PINK1, PKM, PLCD3, PLK2, PLRG1, PLS3, PLXNB2, PNPLA6, POLR2L, PRDX1, PRG2, PRKX, PROC, PROCR, PRSS23,
PRXL2A, PSMD2, PTDSS2, PTEN, PTGS2, PTMS, PTP4A2, PTPN11, PTTG1IP, PUS7, PYGB, QSOX1, RAB29, RAB3B, RAB7A, RABAC1, RABEP1, RABL3, RABL6, RACK1, RAPH1, RBCK1, RBM15, RDH10, RDH11,
REXO2, RHOQ, RICTOR, RIOK3, RNASEK, ROCK1, RPL12, RPL15, RPL27A, RPL3, RPL30, RPL31, RPL37, RPLP0, RPLP1, RPLP2, RPN2, RPS19, RPS24, RPS29, RPS4X, RPS6, RPS6KB1, RPS9, RPSA,
RTN3, S100A11, S100A4, S100A6, SACK1H, SAMD12, SAMD4B, SARAF, SCD, SCRN1, SDF2, SDF4, SDHC, SEC61B, SEL1L, SELENOS, SEPTIN11, SERINC5, SF3B2, SFTPA2, SH3D19, SHB, SLAIN2, SLC25A37, SLC2A1,
SLC2A3, SLC2A6, SLC30A6, SLC31A1, SLC35A4, SLC35E3, SLC35F6, SLC38A1, SLC38A7, SLC4A2, SLCO1B3, SLFN5, SLK, SMIM14, SNF8, SORT1, SOX9, SPECC1, SQLE, SQSTM1, SRPRA, SRRM2, STAT3, STOM, STXBP1,
SYF2, SYNE2, SYNJ2, SYNM, SYNPO, SYT1, TADA3, TAF7, TAGLN2, TARS1, TAX1BP1, TDRKH, TFPI, TFPI2, TGOLN2, TIGAR, TIMM17B, TIMP2, TKT, TM4SF20, TM7SF2, TMC7, TMEM156, TMEM97, TMTC2,
TNFAIP2, TNFRSF10A, TNFSF9, TOB1, TOMM20, TOMM7, TPT1, TRAF3, TRAPPC1, TRAPPC8, TRIB3, TRIP11, TRIR, TRUB2, TSC22D1, TXN2, TXNRD1, UBA2, UBASH3B, UBC, UBE2H, UBE4A, UBL4A, UCHL1, UCP2,
USP33, UST, VAT1, VCP, VCPIP1, VDAC2, VEGFB, VOPP1, VPS13C, WNT7B, XRRA1, YME1L1, YWHAB, ZBTB7A, ZC3H15, ZC3H18, ZFP14, ZFP36L1, ZFR, ZFTRAF1, ZFYVE1, ZFYVE16, ZKSCAN1, ZNF217, ZNF260

Down-regulated or lower (500):
ABCC3, ABHD18, ABI1, ABTB2, ABTB3, ACTG1, ADCY8, ADNP, AGAP1, AGFG1, AGR2, AHI1, AKAP13, ANKFY1, ANKRD27, ANP32A, ANXA1, AOPEP, APBB2, APTX, ARFGEF1, ARHGAP1, ARHGAP11B, ARHGAP12, ARHGAP17,
ARHGAP26, ARID1B, ARID4B, ARL15, ASAP1, ASH1L, ASPH, ASPM, ASXL1, ATAD2, ATAD5, ATE1, ATP2A2, ATP2B1, ATP8B1, AVL9, B4GALT5, BABAM2, BAZ1A, BAZ1B, BCAS3, BICC1, BIRC6, BLM, BLTP3B,
BMPR1A, BPTF, BRCA1, BRD4, BRIP1, BTBD7, BZW2, CACNA2D1, CADM2, CADPS2, CAMK2D, CAMKMT, CCDC138, CCDC57, CCDC88A, CD151, CDC123, CDC27, CDC42BPB, CDC42SE2, CDK13, CDR2, CENPE, CENPF, CENPP,
CEP112, CEP290, CHCHD3, CHD9, CKAP5, CLEC16A, CLPTM1, CMIP, CMSS1, CMTM8, CNKSR3, CNOT10, CNTLN, CNTN1, COBL, COMMD1, CRK, CSGALNACT1, CSTPP1, CTBP2, CUEDC1, CUX1, CYP24A1, CYRIB, DAND5,
DCP1A, DENND1A, DENND5B, DHDDS, DIAPH2, DIAPH3, DIP2C, DLG1, DNAJC1, DNAJC7, DNM1, DOCK1, DOCK5, DSPP, E2F3, EEF1D, EFNA5, EHBP1, EML4, ENAH, EPS8, ERBIN, ERC1, EREG, EVA1C,
EXOC4, EXOC6B, EXT1, FAF1, FAM107B, FAM13A, FAM222B, FANCC, FANCD2, FAR1, FARS2, FBXL17, FBXL2, FBXL20, FBXO17, FCHSD2, FHIT, FLNB, FN1, FNDC3B, FOCAD, FOXK1, FOXP1, FRMD3, FTO,
GABRB3, GALNT15, GATAD2B, GCLC, GCLM, GDI2, GEN1, GFPT1, GIGYF2, GLIS3, GMDS, GMPS, GNB1, GNPDA1, GOSR1, GPC6, GPCPD1, GPR39, GRAMD1A, GRAMD1B, GRIN2D, GSK3B, GTF2IRD1, GTSE1, HACD2,
HDGF, HEATR1, HECTD1, HELLS, HIBCH, HJURP, HKDC1, HM13, HNF1A, HNRNPC, HNRNPUL1, HP1BP3, HUWE1, IGF1R, IGF2BP3, IGFBP4, IGSF11, IMMP2L, INTS10, INVS, IQGAP2, ITCH, ITFG2, ITGB1, ITGB4,
ITGB5, JMJD1C, JPT1, KATNBL1, KDELR1, KDM2A, KDM6A, KIAA1958, KIF14, KIF18B, KIF4A, KLF12, KNTC1, KPNA4, KRT7, KRT8, KRT81, KYNU, LAMB1, LGR4, LIN9, LLGL2, LPGAT1, LPP, LRBA,
LRIF1, LRMDA, LRP6, LRP8, LRRFIP1, LRRFIP2, MAGI3, MAML3, MAP2K1, MAP3K21, MAP4K3, MAP7, MAPKAP1, MARCKS, MARK3, MCM4, MCM8, MCU, MED13L, MEGF9, METTL15, METTL16, MGST1, MIPOL1, MKI67,
MLLT3, MPG, MPHOSPH9, MSRB3, MTHFD1, MTREX, MTUS1, MUC5AC, MUC5B, MYADM, MYO10, MYO1E, MYO5C, NBAS, NCAPD2, NCAPG2, NCKAP1, NCOA2, NCOA3, NCOR1, NCOR2, NEDD4L, NF1, NFATC2IP, NFIA,
NINL, NLK, NLN, NOL10, NONO, NOP58, NPAS2, NPRL3, NR3C1, NRCAM, NRF1, NRP1, NSD2, NSD3, NSMCE2, NT5C3A, NUDCD3, NUP43, NUP98, OGA, OLA1, OPA3, OSBPL10, PACS1, PAFAH1B1,
PALLD, PARD3, PARN, PATJ, PAWR, PBX1, PCCA, PCDH9, PCNA, PCNX2, PDE10A, PDE3A, PDE4B, PDE4D, PDE7A, PDE7B, PDE8A, PDLIM5, PDS5A, PEAK1, PHACTR4, PHF20, PHGDH, PHIP, PHLPP1,
PIAS1, PIK3CB, PKP4, PLA2G4A, PLCB1, PLCB4, PLCE1, PLD5, PLEKHA5, PLEKHA6, PLEKHH2, PMEPA1, POLA1, POLDIP2, POLR2A, PON2, PPIB, PPP2R5E, PPP3CA, PPP3CC, PPP6R3, PRKCA, PRKCE, PRPF38B, PRPF8,
PRR11, PSD3, PSMD1, PTBP1, PTCD3, PTGR1, PTK2, PTPN12, PUM3, RAB10, RABGAP1L, RAD51B, RAP1B, RASAL2, RASSF3, RBFOX3, RBL1, RBM26, RBM47, RBM6, RBMS1, RBPMS, RECQL, REEP3, RHEB,
RHPN2, RNASE12, RNF19A, RNF38, RNF43, ROCK2, RORA, RPL28, RPRD2, RPS11, RPS2, RSRC1, SBF2, SCAPER, SEPTIN9, SF3B3, SFPQ, SFXN1, SH3KBP1, SH3RF1, SHANK2, SIK3, SIPA1L3, SLC12A2, SLC22A3,
SLC23A1, SLC25A2, SLC25A21, SLC35F3, SLC7A11, SLC7A5, SMAD3, SMC4, SMG6, SMIM44, SND1, SOS1, SOS2, SPATA6L, SPATS2, SPG11, SRPK1, SRPK2, SRSF4, SSH2, SSR2, ST6GAL2, STK24, STX8, TAF15,
TAOK3, TAPBP, TASOR2, TBC1D8, TBL1X, TBL1XR1, TCF12, TCF7L2, TEAD1, TENT2, THRAP3, THSD7A, TJP1, TMCC1, TMEM120B, TMEM123, TMEM245, TMPO, TMPRSS4, TMSB10, TNRC18, TOP2A, TOP3A, TP63, TPI1,
TPX2, TRAPPC9, TRIO, TRPM7, TSEN2, TSLIG1, TTC28, TTC7A, TUBA1B, TUBB, TUBD1, UACA, UBAP2, UBE2K, UBE2O, UBE2R2, UBR5, UBXN2A, UGDH, USP32, USP34, USP36, USP37, USP47, VCAN,
VEZT, VKORC1L1, VMP1, VPS13A, VPS54, WAC, WASHC5, WWC1, WWOX, WWTR1, XPO1, XRCC5, YAP1, YWHAZ, ZBTB20, ZCCHC7, ZFAND3, ZFAND6, ZFHX3, ZMYM2, ZNF280C, ZNF609, ZNRF3, ZRANB3, ZSWIM6
